Organism: Rattus norvegicus
Source: Enrichr library Disease Perturbations from GEO
Set type: genes differentially expressed in disease samples or models against controls
Resource: http://www.ncbi.nlm.nih.gov/geo/

Up-regulated or higher (308):
Rplp2, Nr1d2, Sftpb, Fabp4, Btg1, Lbh, Penk, Rpl24, Tmsb4x, Rpl3, Tcap, Smpx, Cd36, Slc16a1, Psma2, Lgals3, Gabarapl2, Micos13, Tuba1b, Pim3, Flnc, C1r, C1qb, Csrp3, Fau,
Fmc1, Ppp2ca, Cidea, Rps27a, Auh, Rps5, Hspb6, Col1a2, Des, Tesc, Rhob, Rpl15, Dnaja4, Sorbs2, Eif3b, Aqp7, Fh, Rpl18a, Myl6b, Nmt1, C1qbp, Ptpmt1, Hsp90ab1, Cox6b1, Cstb,
Ctss, LOC100361259, Got1, Hspd1, Rpl5, Hsd11b1, Dhrs7c, Tuba4a, Tln1, Mrpl44, Selenop, Cox6a2, RT1-CE12, Timp2, Aldoa, Lyz2, Rpl31, Mtch2, Rpl12, Snrpel1, Rps29, Rps6, Rps24l7, Rpl28, Ndufa3,
Rpl27a, Pdp1, Rheb, Hax1, RT1-A, Atp5mc1, Rpl23, Ezr, Fuca1, Rab11fip3, Eif4a2, Rps2, Rpl17, Rpl39, Bgn, Atp1b1, Ivns1abp, Polr2f, Rpl14, Cav3, Mrpl13, Acta1, Tspo, Rpl11, Rps8,
Nme2, Uba52, Rpsa, Ptp4a1, Cox4i1, Rps27l, Cox8b, Gda, Casq2, Acaa1a, Cd63, Tmbim6, Nexn, Rps21, Cst3, Rps3a, Ak3, Zfp106, Rps26, Rps14, LOC100364212, Rps25, Bnip3l, Tsc22d1, Eef1a1,
mt-Co1, Dab2, B2m, Glul, Rack1, Map1lc3b, Nol3, Rpl30, Cited2, Rpl21, Rpl10a, Acadvl, Dbp, Uaca, Cd81, Gyg1, Rps7, Itga7, Atp5po, Cox6a1, Pam, Bex3, Rps17, Gtf2a2, Gpx1,
Lgals1, Ndufv3, Mapkapk2, C1s, Eef2, Rpl26, Hk1, Aqp1, Hsd17b10, LOC499182, Psma4, Nppa, Il1r2, Rbpms, Use1, Psmb1, Bud31, Ddx3x, Ak2, Sult1a1, Rpl37, Spink8, RGD1562409, Mdh1, Rpl29,
LOC100362049, Rpl17-ps1, Rpl10, Naca, Apoe, Rbbp7, Ndufb11, Mfge8, Ppid, Cav1, Ndufb9, Ephx1, Rps23, Hsd17b4, Cox5b, Mrpl11, RT1-Cl, S100a4, Gpx4, Gpx3, Ankrd1, Cpd, Sparcl1, Paics, Ppif,
Hnrnpa2b1, Cox8a, Cpt1a, Rpl8l1, Cavin3, Pln, Ndufb8, Eef1g, Hsph1, Slc25a5, LOC100361879, Rgcc, Prkab1, Bhlhe41, Csrp2, Gns, Uqcc2, Rpl12l2, Hikeshi, Pla2g2a, Klf9, Ndufa5, Coxfa4, LOC100363434, Klhl41,
Rpl13a, Col5a2, Aco1, Rpl6, Ndufb10, Chmp2a, Tpt1, Atp5if1, Edf1, Bckdha, Rpl32l3, RT1-A2, Rpl19, Rps18, Kars1, Dbi, Cox7a2, Nphp1, Arf1, Rpl4, Atp6ap1, Atp5f1c, Psma3, Gde1, Elob,
Eno3, Rpl18, Pdlim3, Ndufs5, H2az1, Slc25a4, Map1lc3a, Rps4x, Ndufc1, Txnip, Rpl23a-ps20, Stmp1, Fdx1, Rabac1, Txn2, Ech1, Dcaf6, Nfkbia, Myl2, Crlf2, Ndufv2, Tmed2, Ifitm3, Grn, Fth1,
Timm23, Psmb4, Rps15a, Gnas, Ctsl, Slc27a1, Rps16, Rps11, Rpl35, Rps3, Atp5mc2, Ndufc2, P4hb, Higd1a, Hspe1, Eloc, Comt, Rpl36, Rps12, Cct3, Rpl8, Ywhab, Col3a1, Rpl27, RT1-T24-4,
Mrfap1, Cap2, Slc4a3, Xdh, Lipa, Gsto1, Cltc, Mgp

Down-regulated or lower (291):
Acaa2, Acadl, Acads, Acat1, Actb, Actc1, Actg1, Agxt, Ahnak, Akap11, Akr1b1, Akt1, Alas2, Aldh2, Anapc16, Apbb1, Arfgap2, Arl2, Asb2, Atp2a2, Atp2b4, Atp5f1a, Atp5f1b, Atp5pb, Atp5pd,
Atp5pf, Atp6v0c, Barhl2, Bcar1, Bsg, C4b, Cabin1, Calm1, Calm3, Calu, Capn1, Capns1, Ccng1, Ckb, Ckm, Ckmt1, Clu, Col9a1, Colq, Cops7a, Coro7, Cox4i2, Cpsf4, Mcpt1, Cpt1b, Crabp2,
Crip2, Cryab, Csf1r, Csf2rb, Cul2, Cuta, Cyth2, Dlg4, Dlst, Dnajb5, Dnase1, Drd3, Dus1l, Eef1a2, Egr1, Eif2b2, Eln, Epn1, Erp29, F10, F2r, Fabp6, Farsa, Fat1, Fblim1,
Fhl2, Flot1, Flot2, Foxe3, G0s2, Gabrb1, Galnt5, Gapdh, Gas7, Ggt5, Gm2a, Gna11, Got2, Gpc1, Gse1, Gstk1, Gtf2b, Gtf3c1, H19, Hadha, Hadhb, HBA1, Hbb-b1, Higd2a,
Hmga1, Hoxb7, Hp, Hsd17b2, Hsd17b8, Hsp90aa1, Hspa1a, Hspa5, Hspa8, Hspb1, Id3, Idh2, Ifitm10, Iqsec1, Isoc2b, Ivd, Jph2, Kank2, Kcnh2, Kcnj11, Kctd13, Klf6, Larp1b, Lbp, Ldha,
Ldhb, Lenep, Lgals3bp, Lgals9, Hbbl1, LOC100360507, LOC100361864, RT1-CE15, Hba-a3, Ces1dl1, Igkvl5, Ndufs6, LOC680324, LOC683761, Lpl, Lta4h, Lum, Mal, Maoa, Map3k9, Mapk4, Mchr1, Mdh2, Morf4l2, Mpc1,
mt-Co2, mt-Co3, mt-Cytb, mt-Nd1, mt-Nd2, mt-Nd5, Myh6, Myh9, Myl3, Myl4, Myl7, Ncoa1, Ndufa9, Ndufb3, Nek7, Nkx2-5, Nmu, Nppb, Npr2, Nptx2, Nr4a1, Nrarp, Nudt4, Oaz1, Or2z2,
Olr1469, Olr1523, Or4b1d, Or13p4, Pabpc4, Park7, Pax8, Pdha1, Pdhb, Pdk2, Pdyn, Pex6, Pfkm, Pgam1, Pgam2, Pitx3, Pkia, Pkm, Plcg1, Pnmt, Pnoc, Polr3a, Pomp, Ppdpf, Ppil2,
Ppp1ca, Ppp2r5a, Ppp5c, Prkaca, Prkar1a, Prkar2a, Prm2, Prss22, Psap, Psmd11, Psmd2, Psmd4, Psme2, Ptms, Ptov1, Ptp4a2, Pxmp2, Pygb, Rab34, Rab3b, Ralgds, C9h2orf69, C8h15orf61, Adissp, C7h22orf23,
Rgs14, Rhoc, Rpl9, Rplp0, Rps19, Rrad, Runx1, Scamp2, Scarb1, Scn1b, Scn5a, Sdc4, Sdcbp, Sds, Septin1, Serpinh1, Sirt2, Slc14a1, Slc25a1, Slc25a3, Slc29a2, Slc3a1, Slc41a3, Naglt1, Slc7a2,
Smim5, Snd1, Snrpn, Sparc, Srd5a3, Sub1, Sult5a1, Syngr1, Sys1, Tecr, Tff3, Timm17a, Tmem255b, Tmsb10, Tnnt2, Tnrc6b, Togaram1, Tpm1, Tpsb2, Trappc1, Trappc10, Trhr, Trim54, Tuba1a, Tuba1c,
Tufm, Ubb, Ubc, Ube2g2, Ube2j2, Uck2, Ucp2, Unc13a, Unc5b, Uqcrc2, Uqcrfs1, Vps4a, Ywhah, Zfp36l1, Zfp64, Zmym4

Gene set: Hypertrophy C0020564 rat GSE739 sample 57
Study: GSE739
